# GSE89018_12_v_8_cry2_mouse

Organism: Mus musculus (genes given as human orthologs)
Source: Harmonizome dataset RummaGEO Gene Perturbation Signatures
Set type: gene perturbation
Association: gene-gene perturbation associations by differential expression of genes across RNA-seq samples from NCBI GEO
Measurement: gene expression by RNA-seq

r143 wildtype mouse embryonic fibroblast hours dexamethasone vs r143 cry2 knockout mouse embryonic fibroblast hours dexamethasone 12 (RummaGEO, )

Increased expression (1359):
B3GALT1, KIAA1217, SLC22A23, ZNF704, TNRC6B, SKA3, DNA2, UNG, RIF1, MYO18B, MIS18BP1, FAM149A, E2F7, ZNF280B, POP4, AQR, CTDSPL2, SIN3A, C2CD2, DTX4, PSCA, GRK3, SERPINE2, B4GALNT4, ZRANB3,
LY6E, FLT1, G6PD, CAVIN2, TRIP13, GINS2, NUP160, RAD51, ASPH, DUSP2, RNF122, FBXO45, THSD4, NQO2, SLC38A4, RPUSD1, NCBP1, FZD6, CAVIN4, DCK, TJP1, GLI3, G3BP1, HNF1B, CCP110,
EPHB4, SNRPD1, TINAGL1, ANTXR1, USP1, GMPS, LIG1, AVEN, BCL7A, DHCR7, FAM193B, ERI1, DCAF15, ASF1B, MCM4, EFHD1, TTLL12, LIPG, POGLUT2, PTPRD, TMEM267, JRK, ACTL6A, CSE1L, HASPIN,
VSIG2, FSAF1, ROBO1, ATP13A2, CRACD, MMS22L, XRCC1, ZNF618, ZNF184, TIAL1, TAF1D, DAB2, SLC43A1, ME2, UNC13C, PRR33, DAPK1, PSD, GRAMD4, VASH2, KHSRP, MMP2, ELOVL6, THOP1, FANCA,
TDP1, CDK4, FMR1, NPNT, AHR, MCM3, DLX1, TARS3, CELSR2, GDNF, NUP205, CSTF2, TMEM132E, DENND5B, SPAG5, PID1, AIF1L, SEMA3E, CEP55, MAD2L1, UBQLN2, AKR1B1, RAI14, CXADR, GINS3,
GLYR1, E2F8, RANBP17, ZFP36L1, SSR2, AP2M1, RIPK4, WDR90, PCYT1B, DGCR8, ZNF22, FZD3, KLHL27, AURKB, HAUS1, SPP1, TIPIN, SLC6A17, HROB, ZNF23, NT5C3B, DEPDC1, CMKLR2, NPM1, VANGL2,
KIF4A, BCL2, WDR55, SUV39H1, AMER2, BMP4, TMEM47, ETV4, GEMIN2, TUBG1, CEP78, MIPOL1, PALS2, KIF2C, MEX3B, SIAE, CKS1B, RCC2, ZBTB45, ZMYM1, TCF19, PPIL1, RFWD3, HIRIP3, SHROOM2,
ABHD6, DYNC1I1, CACNA1G, GPC3, TUBGCP6, PKN3, FGL2, ZC3HAV1L, FNBP1L, NFKB2, HAS2, PLK4, PLAC8, ZNF48, EIF3L, PLXNB1, SPICE1, KIAA1755, CDON, MBOAT2, DUSP9, SMS, GTF2IRD1, PSMG1, RESF1,
CCL17, USP10, LRRC40, DLGAP5, PPP1R9A, PRICKLE1, PARVB, MPHOSPH9, CRCT1, ACVRL1, ALMS1, DESI1, IL34, PRPF19, SLC12A7, HDGFL3, DACH1, UBTF, METTL14, CCNA2, PSIP1, ADAMTS9, GSTCD, HCFC1, CXXC1,
RAD50, MTHFD1, SMARCC1, TOPORS, HDAC10, NUDT5, PALD1, PPIP5K1, SET, PROKR1, SNTG1, SULF2, IGFBP4, TTYH3, TECR, DDX1, SKA1, LSM3, CPPED1, SHROOM4, SINHCAF, ZDHHC15, FOXA1, CBX2, BRCA2,
LHX9, TUBGCP2, NSMAF, HAUS4, RNPEP, CDC23, POLR3H, RANBP1, PPP2R5D, COA7, CLMN, NSMCE4A, UNK, SLC12A2, ETV5, TRIM37, RGL3, CDC6, MAP3K9, C8orf76, HYAL2, PTX3, PTPN13, FLRT3, RNF157,
GLIS3, IRS1, PDLIM4, LY75, KPNB1, TEDC2, NCEH1, PDPN, PROSER3, PWWP2A, ZBED4, WWC1, TXN2, JPT2, SORT1, GPRC5C, PA2G4, NAA10, PCCA, CDIN1, SMCHD1, EEF1G, KDM2B, PARL, BLTP2,
PDIA4, STXBP6, CASP8AP2, ESCO2, TMEM109, RFC1, NEIL3, DONSON, SCAF11, SALL2, PPIP5K2, WDR19, VPS72, SSRP1, NINL, MYCN, PPFIA4, ARHGEF39, DCLK3, YBX1, KNL1, NMRAL1, HNRNPD, CCT5, GEMIN8,
DRD4, HOXB4, AAAS, POLD3, ALG13, SLTM, RAVER1, ROBO2, GALC, PFAS, AP1AR, GCFC2, XRCC6, ANKS1B, FEN1, SLC39A10, PRR11, PITRM1, SORCS2, POFUT3, EXO1, RANGAP1, TIMMDC1, CEP57L1, ENY2,
ARHGDIB, ETAA1, RNF168, CDCA8, CYLD, ST13, ASB5, TET1, DSN1, CTHRC1, MEST, PCNA, CXXC5, CUL7, FNDC4, MTF2, TBC1D4, WBP11, RIN3, BLMH, NUP93, PPID, FGF7, IGSF1, ELMOD2,
XKR5, SENP1, KPNA3, RUVBL2, RASL11A, RNASEH2B, DMRTA2, SNRPB2, TBC1D16, FANCD2, H1-4, CEP57, DDIAS, SMARCA5, MARF1, GRSF1, OSBPL6, FH, KCTD15, SLF2, H1-5, BCKDK, EZR, NBN, TYMS,
SHCBP1, ZWILCH, RTEL1, TIA1, TEDC1, PTRH2, TSPAN18, GPM6B, ANGPT2, MEAF6, ALG10, CLU, MYO18A, CRMP1, ADAMTS7, PRMT5, CRLF1, OBI1, TTC3, LRP12, PDGFB, CUL4B, RRM2, BRCA1, C21orf91,
MPPED2, PARP1, U2AF2, KCTD17, SF3A3, KIF23, TBC1D9, ZNF687, CIT, TFPI, WDR70, TFDP1, RBBP8, POLA1, HS6ST1, GINS1, HOMER3, H3C1, BBS2, MSH2, KIF20A, CDK2, AUNIP, GOLM2, UGT8,
GRWD1, URI1, TGIF2, DEK, GPN3, RASSF5, TMEM98, NEDD4L, PIMREG, MEGF9, L3MBTL3, PRPS1, MAST3, SMIM36, MAP3K20, DUT, LDHB, PDS5B, DDX11, MYG1, GNB1L, KRT20, GDF11, DBF4, EEFSEC,
CCNJL, METTL8, KNSTRN, IL33R, INIP, ADORA1, BCR, KIF22, CASP7, ZC3H7B, CCND2, ATAD2, CBY1, DUSP14, HHIP, CKB, NCAPD3, NHERF2, HELLS, RPA2, KIAA1549, MRPL13, CHD7, NTN1, TTK,
TTF2, DIP2B, GTF3A, PRKD3, FNDC10, TSC22D1, PCSK9, SLC43A3, DIAPH3, CEP97, GYPC, POLE2, NOTCH1, SLC4A4, EIF4G2, CTPS1, RBM10, INTS14, USP49, COL4A6, CAD, DHRS7, NCAPD2, TICRR, ADGRL1,
PTK7, UBE4B, NETO2, PUS7, STK35, KIF18B, SGO1, TPGS2, C6orf132, MATCAP1, C1QBP, TMEM132A, EXOSC2, RFC4, TCOF1, POLR2F, RASA3, POLD1, NOP10, CDT1, ARHGAP6, ZBTB7C, KRT19, PIDD1, ADAMTS4,
SMYD5, ZGRF1, ANKH, CCT6A, MARCKSL1, TMEM94, SLC25A13, TSPAN12, H6PD, CTCF, GALNTL6, C2CD3, CSNK1E, CALCOCO1, COTL1, TXLNA, ANO3, SNAP91, SRPK1, POLE, NUP85, RRP1B, CTNND2, UBASH3B, GRIK5,
POP1, NDC80, SFMBT1, BARD1, IMPA2, CKAP2, SLC39A8, PNRC1, IFRD2, NSL1, WFDC1, BZW2, AHCY, ILF3, ZNF706, B3GNT5, ALAD, HPF1, MME, NELFCD, FBLN1, ITPRIPL1, CHLSN, DCHS1, FIGNL1,
NUSAP1, CEP192, KDM1B, ITGB3, MASTL, NUP133, SOX11, LGALS9, CENPQ, SMARCA4, HMGN2, ELOVL4, CDH4, ACTG2, TSPAN7, H1-1, PLK1, CFAP70, RAB15, LRP8, CISD3, NCAPH2, ATXN7L2, SMC4, NT5DC2,
SYT11, TASP1, CDC45, FOXA2, DPF1, ZIC2, DNMT1, LHFPL1, IGFBP2, GAP43, RBM38, GMNN, RNF43, EDA2R, CSTF3, MMD, ITPKB, RPL8, PRKG2, REEP1, CCT7, TFAP4, CNOT10, CRISPLD2, CPOX,
TRERF1, LIN9, DTL, TPX2, PTPRE, PITPNC1, TRIM36, MAPK11, APCDD1, SLBP, CACYBP, CDCA5, SATB1, SNRNP40, PBX3, MANEA, HMGN1, DKC1, UBALD2, PLPBP, FANCB, FAM131B, TCAF1, ARHGAP19, NFKB1,
ZNF367, NSG1, STMN2, ABCF2, EYA4, EBF2, INTS2, EFNA2, ST8SIA2, INTS10, GFRA1, TP53, NSMCE2, ALDH1A3, EPHB2, TMEM177, VIT, PPHLN1, ZDHHC18, CEP76, PHC1, RNF130, ADH5, ILF2, NFIB,
PTGIS, GCHFR, SNU13, PCLAF, ABCB7, TACSTD2, GRHL3, INAVA, NAF1, CYP1B1, LRR1, UBE2I, HDAC1, PREPL, ORC1, AGRN, DOK5, OTUD4, RUVBL1, PCBP2, PSMC3IP, GPBAR1, TMED4, PLPP6, NONO,
HMGB3, MCM5, FOXP4, UGCG, GTF3C1, FIGNL2, KCTD12, AUTS2, IRF1, ZIC5, COL7A1, NEXMIF, FBF1, ASPNAT, CPSF6, S1PR1, CNOT9, PUM3, NDC1, FGFR3, WDHD1, MDC1, EPB41L4A, WNT16, KLF11,
URB1, LYAR, SEPHS2, RAD51AP1, WRAP53, MYO1B, PRR5, CPSF3, CERCAM, C4orf54, HSPB2, AFF3, EME1, HAUS6, DCLK2, SLC19A1, PARD3, TMEM97, CRYAB, YBX3, CEP68, SLC11A2, IDH2, PHGDH, SIVA1,
OXA1L, KAT2A, CHTF18, FBXO5, PDE10A, STMN1, TNMD, GJD3, KIAA0586, CDC123, SPC25, KNTC1, SNAI2, BRIP1, SELENOH, KLHL42, GNPAT, EIF4A3, SEPTIN6, DLG3, SKIDA1, SDC1, TENM3, BNC2, POLH,
SOX12, MBD4, LMNB1, E2F1, MAP3K14, BST1, STXBP4, SNN, EPB41, SEMA6A, CASP2, ACACA, CBX6, ZNF7, ARL15, LAD1, ERI2, FADS1, GPR39, CD80, NUP155, GART, PSD3, DCAF13, CDH17,
MTBP, CLSPN, NUP107, ELAC2, SLF1, RIPOR2, AGAP1, SMIM3, HNRNPM, COL4A4, CPSF1, CARHSP1, KIF15, CALHM5, E2F2, BCL2L11, CLPP, ORC6, PLPP3, CIP2A, LARP7, MRPL39, RFC3, TONSL, TOP1MT,
DOCK7, TIMELESS, MCM10, EYA1, NOL6, KIAA0930, MRPL18, CENPK, PTPRZ1, CDH3, BCL9, SLC5A3, TMEFF1, KAZN, OGN, STIL, BUB1, SSBP3, ACP6, FABP2, GAB1, ZFP41, NRGN, THSD7A, KARS1,
NUDT12, CNTROB, PANX1, YEATS2, KLF5, TLR3, SBK1, ST6GALNAC2, FOXM1, KIF14, MYOZ2, NUP62, RASGEF1B, MYBBP1A, ADSL, ELFN1, BLM, PERP, RGS17, NKAIN1, XTBD1, FAM111A, MGAT4A, SEC14L1, HELQ,
KLHL23, G3BP2, POPDC1, AGGF1, AIFM1, RPS7, SOBP, PUS7L, ENKD1, PPP1R26, ZBTB14, EEF1D, BCAS2, NIPAL4, CAMK4, PHF6, HNRNPC, PKP2, MEAK7, DKK3, EFCAB3, FRMD5, NUP188, PDXP, SEMA3C,
SH3BGRL2, TRIM28, CMKLR1, KCNMB1, NRIP1, CBX5, NSD2, WNT5B, SAAL1, ARHGAP36, CPAP, CEP131, SHMT1, SPATS2, TNFAIP3, CCNB2, CDC26, JARID2, MSH6, SOCS3, SNX5, GCSH, MSANTD2, SIRPA, CENPN,
CILK1, SLC38A1, NHP2, SCUBE3, TMEM151B, FBN2, PATZ1, MGLL, GRB10, PTBP2, PPIH, XNDC1N, LIMD2, NEMP2, SUMO2, CNOT3, TWF2, SKP2, H2AZ2, ZIC1, MCM7, COMP, TIAM1, RPRD1B, SNRPC,
P2RX7, PSAT1, NOP56, DDX39A, SLC31A1, PKHD1, PDGFD, EFTUD2, TRAF4, CNTFR, SSX2IP, SPDL1, TMEM201, SLC7A5, RRM1, ACVR2B, N4BP3, MSH3, TSPOAP1, CAMK2A, AMOT, ACO2, TMEM39B, ZMYND19, FAM124A,
LRRC8D, MCM6, MMACHC, ALG6, APOLD1, BRINP1, MCMBP, PIK3R3, CHAF1B, ZFHX2, PIK3C2B, VAC14, ZIC4, FGFR2, MIS18A, CDH11, ARMC10, SUV39H2, HUNK, NKX6-1, RGMA, RPS6KA1, TROAP, FANCM, IRF8,
ADGRG1, BCDIN3D, LSM2, CDH2, TMEM171, DCTD, JOSD1, CKAP2L, TEAD2, SOX6, PCP4L1, ABCA1, CCDC50, DRAM1, CBX1, INTS12, ESPL1, SGIP1, NUP50, CHST2, PAX8, DCLRE1A, OIP5, COL19A1, GDF15,
AHSA1, PLAT, WNK4, DNAJC9, USP6NL, DROSHA, TMPO, NYNRIN, H2AC20, H2AZ1, ATAD5, TRPS1, PMM1, CYP7B1, CNTNAP4, LRRC42, CBX4, PTPN14, CCDC85C, SHANK3, TNFRSF21, SRSF4, GTSE1, VARS2, TOPBP1,
KIF18A, ZNF395, SLC1A3, UCHL5, MMP15, N4BP2, DCTPP1, GEMIN5, EZH2, CCNE1, ECT2, PHYHIP, COL4A3, NCAPG, TANGO6, CASP3, RRP7A, MRE11, CSRNP2, TERF2, CDC7, PALB2, SMARCD1, KIF11, TSHZ2,
RAD1, UNC13B, FADS2, MRPS35, ALG3, PRKDC, MACROH2A2, NCAPH, JAG1, CTXN1, LMNB2, XRN2, RFX3, MAD2L2, GINS4, PAXIP1, ZBED3, TMOD2, MAPDA, ODC1, LLGL1, BMERB1, MYOCD, POLA2, MCM2,
LPCAT1, RASL12, ZNF239, STOML2, MRPS6, USP37, PLA2G6, FANCI, CBX3, PRIM1, WDR76, IQGAP3, PRKCI, MALRD1, GAS6, NHERF1, H3C13, BUB1B, KDM1A, KSR1, RIMS1, PSRC1, PARN, CPNE1, BIRC5,
NOC2L, IMPDH2, RIMS2, RFC2, PLXNB2, USP3, NASP, JAK3, CDK2AP1, SCRIB, TAF6, SH3BGR, STC2, ZNF770, MELK, PDIA5, RFC5, RECQL4, TACC3, RTN1, VRK1, THEM6, MYBL2, RACGAP1, GPER1,
PARP2, LDLRAD3, BAIAP2L2, TELO2, DPYSL4, GLRX, NUP54, TGFBRAP1, PITX2, CASTOR2, CDKN1B, TRA2B, PTMA, LHFPL2, TTI1, ITGA3, POU6F1, SMTNL2, PRPS2, SF3B3, ANK3, ERLIN2, CNOT1, GAS1, C1orf159,
MCM8, NXF1, HJURP, ARAP2, MEF2C, TAMM41, NOG, TMEM74, CCNF, SYNE2, CNN1, ALG8, ASH2L, BAG4, IKZF2, INTS4, ZSCAN22, CMIP, TFRC, ZDHHC6, OXNAD1, TCP1, SMTN, LMO7, SMC2,
PRPF4, ZNF518B, FNBP1, CHCHD3, XYLT1, CLCN5, MRTO4, ARID2, NTAQ1, CACNA1H, ANTXR2, ERCC6L, RAD54B, FOXN3, XPO1, SAMD1, CYRIA, TOP2A, POLQ, EHMT1, AIMP2, TBC1D31, HAT1, CDS1, MAPK4,
AK2, HCAR1, ZNF703, FST, UMPS, RBP1, PASK, OPN4, TDP2, ZMYND8, CDCA2, KCNK2, STN1, RAD54L, TSPAN9, SEC16B, RAD51C, RAD51B, CLIP4, FOXJ1, KMT5C, INTS7, SEPHS1, DKK1, SLCO4A1,
ZBTB10, PCYOX1L, TCEAL3, CACNA1C, RTTN, NLRC3, ATR, EXOSC8, ADAMTS20, FNDC1, SLC1A5, CARD10, POLD2, C15orf62, HSPA1A, FXYD1, UHRF1, RASGRP3, PMS1, MRPL12, BRD3, EGFR, PRDX2, PRDM10, ADAMTS5,
TUBGCP4, CYBA, RPA1, FKBP4, RNASEH2A, CCNE2, PTCHD4, SRL, ZCCHC8, RBL1, FBXO32, ANLN, MEIS2, TRMT2A, FANCG, RETREG1, NCAPG2, CPN1, CLCC1, CTC1, MEX3A, GTF3C5, GOT2, ATM, POLR1B,
CDCA7, GJB2, DHFR, TP53I11, BOP1, TRAF3, PLK2, DEPDC5, L3MBTL2, GEN1, LRP2, PPAT, RSL1D1, RAD21, HACD3, PPP1R8, PRMT1, LMTK3, MKI67, ZC3HAV1, PDZD4, CHEK1, ROR2, GBX2, RYR3,
DPY30, RAD18, DGLUCY, SLC1A1, SLC20A2, ANKRD10, APOBEC3H, TK1, CENPS

Decreased expression (1319):
TSPYL1 LNPEP PLA2R1 BEAN1 BGN FHL5 NR4A1 ARFIP1 MAB21L4 ITM2C MICAL1 POGK PAFAH1B1 CD82 TMEM254 NACAD MAP3K5 LRATD2 NACC2 TAPBP ADARB1 REX1BD CCDC93 TOX4 EPB41L2
RAB32 SUOX AP3D1 VEZF1 BMPER ANAPC2 GSTO1 CYP26B1 SUCO TMEM167B RAB28 MDM2 MCUB DCUN1D3 SRRM4 DOCK9 SPAG9 PBXIP1 SNX13 UFM1 FGF2 UNC45A CTNNB1 ENG PINK1
AKT2 HSPA12A SNX24 TESK2 VASN HAUS8 ERO1A LYSMD3 ATRN CHP1 EPHB3 SUPT20H AP2A2 IKBIP CUEDC1 SUSD2 CCDC6 EPHX1 PEAR1 BLCAP GGH ADAMTS2 FERMT2 MYOM1 PAX1
TP53INP2 ACAN RBMS3 HCFC2 SHROOM3 MTUS2 COL1A1 PDPK1 HDAC6 EMP2 BMPR2 PDZD7 P4HA2 OSBPL8 RAB5B HDX NEK9 PALM2AKAP2 MAPK13 TIMM17A RUNX2 DHRS3 KIF3B LRIG1 MECOM
MYO1E NHS MUSTN1 UCK2 DNAJA4 MTFR1L RASA4 EPS8 RIN2 ANK2 PRAG1 ISLR2 PCMT1 INO80D RAP2A RXFP3 HOXA7 USP16 STAT3 TGFB2 JAK1 NAALADL2 TBC1D9B ANKRD12 SEC24A
ZFYVE27 CFLAR NKAIN4 P2RY6 TMEM154 ABCA5 LGALSL REEP3 FAM171B PRRC1 MOB1B TM9SF2 RPS6KC1 PRR5L SPRED1 PER1 IDS SORCS1 BMP1 EEF2K TMTC1 TGM2 RAB31 PPP1R12B RABGAP1L
COLEC10 TMEM263 CYP51A1 HYCC2 SEPTIN9 TOM1L2 ITGA7 MARK1 SLC48A1 HELZ2 TSKU NOCT SLC9A6 STX2 PCDHGB4 TJP2 PMAIP1 RSPO3 DOK1 PGM5 MPP1 CLTB LOXL1 PREX2 SUMF1
SNX3 C18orf54 NAGA S100A16 HOXC5 SLC36A4 IGSF8 HHAT SPON2 SYDE2 RTL3 ESYT2 CRYBG3 HMGCS1 CRISPLD1 CERS6 KLHL28 EHD3 ESRP2 CREBL2 RIOK3 BTBD10 KIF5B MANBA DCBLD2
EPN2 FZD1 UBXN4 PTK2B ARHGEF10 RHEB CCN3 KLF9 CH25H PRKAB2 COPS9 HTR1B SERTAD2 RAB3GAP1 SASH1 FLII SNX1 TBC1D23 RAB33B TM4SF1 PIK3CD EPB41L1 DDX3X PBX1 CAMK2D
KCNK6 MSI2 PARP3 C5orf15 VAPA ARL1 ANGPTL1 ZSWIM6 SNAI1 ROCK2 LGALS3 ASCC2 KLC2 GJB5 TRIM16 EPHA4 H1-6 MYO1C EPHA3 LRP5 PEAK1 MAOB SLCO3A1 TTC19 IL2RG
C1QTNF3 NECTIN1 GHITM GBE1 TPCN2 TSPAN17 PLB1 SYNPO2L CDKL2 SQLE EREG MYO9B ZBTB7B PLAU LOXL3 TBC1D8B SVIL AP3S1 GFPT1 ATP6V0B SERTAD3 AKAP6 CROCC2 PPP1R3A PRKCA
SERPINF1 FOXL1 ITPRIP PCDH20 F2R VCAM1 STAT6 FHIP1A GDI1 GPX3 LCLAT1 GATA3 INSIG1 ATF6 SGMS2 TNS3 NEDD9 COPZ2 PLA2G4A THBS1 MOB4 TMEM127 AEBP1 FRS2 AGL
NEK7 GJA3 HS6ST2 TIMP2 TEX264 LYST DNPEP NIBAN1 MED13L NDN FBXO28 EPS8L2 LAMC1 SPRTN CTTNBP2NL TOR3A TUBB2A OSBPL5 ATP8B2 AVPR1A LTBP1 GFOD1 SEC23A XIRP1 SMPDL3A
POFUT2 CTSC LATS1 SYNPO2 RHOJ ASB1 FBXO3 FURIN ARFGEF2 ARHGAP23 NDFIP2 CNN2 OAF TPRG1L DUSP4 TRIM35 ZBTB38 MFAP3L TRIP12 JADE1 CPD SLC66A2 FER HEATR5A SDC4
AGPAT3 COL1A2 PEX5 FLOT1 LAMA5 SNX11 COQ10B CPED1 PLOD3 SGCB KIF5C SEMA3B EGR2 SQSTM1 TSPAN5 FRK KANK1 BCL2L1 TIPRL ERFE PPM1E GRIN3A NFE2L2 MICU2 NAXE
DAG1 PIK3R1 UNKL PPP3R1 RAB1A CSPG4 ITGBL1 GAB2 P2RX1 DLK2 PRELP TSPAN31 KRT7 NYAP1 ARHGAP27 PPP1R12A STK25 TCEAL9 NPR2 DES TNFRSF1B NFATC1 CAPZA2 PER2 RIN1
IFNGR2 SLC67A1 WWP1 CDK14 PCGF5 CSF1 ATP6V1A KCNT2 TSC22D3 ARHGEF37 ZBTB7A UAP1L1 UAP1 VAV2 PFKP NECTIN3 PITPNM2 CHMP4C BET1L PIEZO2 CLDN3 TMEM9B USP47 PPP1R18 NCOA4
ZDHHC14 UHMK1 B4GALT1 TBCE FKBP5 SYTL5 ANXA4 PNPLA8 FTH1 DESI2 FOXO3 OS9 LAMP2 ZBTB4 ZFAND2A BICD2 CCDC42 UBE2G2 RFK HSD17B7 SMARCD3 MON2 MFSD2A SELP CKAP4
TBX20 CSRP2 LGR4 MAP4K4 CLEC14A C11orf97 RET GLB1L ANXA11 SYNC PLCXD2 SNRPN ADA MASP1 PRXL2C COL12A1 RAP1GAP2 MALL DNAJC25 ARL8A ASAH2 DOP1B CCN2 CNOT12 PAPSS2
STK17B RAB3D SYNJ2 NHLRC1 SC5D KCTD10 LGALS8 SCAMP1 RAPH1 EIF3J ITGA11 IFFO2 SPARC RC3H2 FES ARIH1 PLOD2 MICU3 HIPK1 ATP9B PISD SPEG MTNR1B CD9 SEMA3F
ZHX3 OSMR GLT8D2 NHLRC3 KIAA1191 PTN HK1 FSTL1 SNX9 SEC24D TMEM87B MLPH TENT5A MYLK RELCH GREM1 E2F6 MMP19 PSPC1 TOB1 GNG8 SEC22B CPEB2 MOGAT2 NABP1
NUS1 EDEM3 SLC6A8 HCK SEC31A COL5A2 SGCD NDRG4 VCPIP1 EML1 NCKAP1 DEGS1 P3H3 ABHD2 NQO1 CAB39 BMP8A AK1 TMCC3 YIPF3 ADAMTS10 GPNMB TBX1 PDE3A SAMD4A
PTGS2 ATP6V1G1 RAB7A MINDY2 ARFGEF1 DNAJC5 GGNBP2 SCAP AKIRIN1 CCDC136 MROH1 TPST2 CYTH3 FKBP9 IKBKG TMEM37 UBE2F OAZ2 LYNX1 GINM1 HOXB9 SACS GALT SNCG ITM2B
TLN2 IL36R C6orf62 DUSP11 TXNDC5 CCN4 XK ZFC3H1 ERN1 AFAP1 FKBP14 NOTCH4 AQP1 M1AP STX7 CHMP3 FBLN2 WDR26 COL8A1 DYNLT3 CPA6 GPC4 ATOH8 KLHDC8A FBXL20
TXNIP KIF13B DPY19L4 MAN2B2 SPTLC2 SEPTIN8 MAP4K3 ADAMTS12 CTSL CALM3 PDLIM2 SLC30A9 LSS MFAP5 REM1 CAMK1 PDE8A NXPH3 MSRB3 SRI FOXF1 CALM1 PAK3 ORAI2 EXOC6B
ADIPOR1 LTBP3 ELL2 CREB3 ROR1 RBFOX1 ZFAND3 STING1 ISLR STK40 RALB TXNDC9 ADSS1 LMBRD1 MAN2A1 PDCL3 COL4A1 RIC8A WASHC4 PRKACB SYK COBLL1 TTLL7 TNPO1 NOTCH3
FYN MGAT5 CALM2 PCDH11X PPP1CB WDR37 HOXC4 SHOC2 CFH CNRIP1 SLC17A9 SNX2 YPEL5 MMP23B ENTPD5 PPP3CC RIPK3 PDGFC JCAD PAQR8 ZDHHC2 APBB2 TTYH2 PCOLCE KIF1A
SLC45A3 THRA PTGFRN HMGCR COL5A1 DUSP3 B3GALNT1 CD63 RHBDF1 MBNL2 MEF2A CGREF1 ENSA LIMK2 PLD3 VPS41 LDAF1 PRDX5 CACNB1 WBP1L KIFBP NOTCH2 LRP1 DDIT3 TMIE
TNS2 IRS2 BCAM PTGS1 COG3 IL11RA RBPMS2 THBS2 P2RY2 CDK5R1 NDUFB3 STK38L NXPH4 SLC22A15 COL4A2 DLG5 HTR2A YOD1 ARL4D UCHL1 TMEM181 AACS ADCY2 HSPB7 APPBP2
SLC35E4 SH3RF1 RHOC FBXO30 RHOA SACM1L ASPN GMFB EXTL3 PTPRB ACYP2 TNNI3K GADD45G MCAM TMEM170B CAPN2 COL10A1 RXYLT1 CADM4 GAS2L1 MEIS1 SLC25A30 APPL1 ENTREP3 PDCD6IP
ADCY1 DSE FN1 PDGFRB DCTN2 TATDN2 CTDSP2 ELK4 XPOT PGAP4 IMPACT RASSF3 CDKN1A TAX1BP1 ATP10A MERTK MARVELD1 XPR1 RASSF6 SLC38A10 INPP5A BNIP3 DCAF10 DPYSL3 POFUT4
SNAPC5 PAK1 RND1 BROX SNX18 PPP1R13L SGK1 SLC41A2 ARID5B OSTF1 COL15A1 RNF13 EHD2 TRPC6 CPEB1 HOXC8 FOXS1 ANKRD44 PDGFA ADM CLTC EPHA2 PKD1 COL14A1 HMBOX1
SLC39A14 ACTA1 PPME1 PRSS23 LOXL4 SERINC1 FLNC EID1 NUDT4 EML2 BPNT2 B3GLCT PSAP NAB2 PRKX IQGAP1 DSTYK SEC62 CD164 PMP22 CREB3L2 ERLN SBNO2 SLC60A1 GCNT2
PCYT1A SPHK1 IER5 IGF2R RAB8B SLC4A3 LGALS3BP HECA NIBAN2 IRX2 SMIM1 ARL5A HIPK3 AMOTL1 TIMP3 HSPB8 PDK4 FNDC3B HID1 CDKN2B GABARAP CAMLG MEF2D EIF4E3 C1GALT1
SGPL1 RNF6 TBX4 NRP1 COL5A3 HIF1A THY1 RGS5 WNT10B ENAH HOXC9 SNX30 PELI2 SRPX RAB18 MXRA7 ZNF182 FAM234A RAB3GAP2 RAP1B PTH1R GULP1 UBE2W SH2B3 SOCS5
SERPINE1 BMP8B C18orf32 GMPPB SPOPL TNFSF18 RNF146 CHST11 CPT1A ELOA TCP11L1 P2RX5 HIP1 CCM2L PTPRN PLCD1 PRKAR1B ANXA7 CDO1 ITGA8 SH3GLB1 LTO1 FGD3 HHIPL1 FAR1
TMBIM1 ECM1 F11R PEDS1 CHPF2 APBB1IP CRIP1 AFF4 LRP10 STEAP2 TAGLN NT5DC3 SH3GL1 ATOSB RARRES1 MTHFR RAB5A GOLIM4 NFE2L1 MOB3A FBXW10 ADAMTSL4 RUSC1 CHUK PFKL
SKIL SYDE1 FBLN5 SERINC2 CEMIP2 ABLIM1 YIPF5 BSG PLEKHA1 INKA1 SAR1A LOX TRIM41 CEP170B FAM32A CD248 ULBP1 GNA11 SEPSECS SPRY2 ZBTB6 PKD2 ARMCX3 ADAMTS1 PEA15
VLDLR ST6GALNAC4 NOX4 DPEP1 RAB23 WLS ADCYAP1R1 AJUBA MXRA8 EBF1 MVP CBLB MAPRE3 MFN2 TMEM252 CLIC4 KCTD11 CISH LIMS2 ITGAV NUPR1 SLC16A4 ADCY4 TCIM OLFML2B
ATP6V1E1 SLC18A1 ANG PLTP LIPA SNTA1 FOSL2 TMEM168 MOB1A FZD7 KLF6 LRRFIP1 NBL1 FAM117B AFTPH FBXL2 GNB4 MYORG SESTD1 SPTBN1 NPLOC4 RFLNB PON3 DIP2A RAB22A
DNAJC10 AP1G1 P2RX4 SELENOM SLC16A3 AMPD3 ADCY5 ASAH1 NUAK1 KCNF1 SYTL2 CRY2 RASA2 ME1 P4HA1 ARID3A CTBS ESD RAB27B PLAC9 MAGED2 LPAR1 MICAL2 COPA PI4K2B
EFNB1 KITLG PCDH1 ITGA9 ANGPT4 ENPP5 LUZP1 TBC1D20 ZNF521 EMP1 DDR2 PDHB RNF41 DENND5A TOR1AIP2 TCN2 FAM20B FADS3 NNMT NAP1L2 AOC3 KANK2 B3GNT9 TRIM47 TMEM50B
PHTF1 ENDOD1 CREB5 CYSTM1 TOLLIP APOH PJA2 CRIP2 EPB41L3 TWIST2 PIP5K1C TMEM151A SPINT2 SLC66A3 RRAGC LIMD1 LXN JAM2 UBL4A IDI1 MYO1D LRRC32 ESYT1 TMEM33 CTTN
RASL11B BEND6 FBXO33 PSMB5 ST3GAL5 ALDH6A1 ALS2CL TMEM88 RB1CC1 CACUL1 ATP6V0C CCDC71L GAS7 RASSF8 RNF149 GREM2 ITPRID2 RNF11 GNS SLC35F5 PI15 GARRE1 ACBD5 PDRG1 ADRA1B
CACNA2D1 KIF21B PRKG1 AKT3 MPP7 EBF4 IP6K2 ADAMTSL3 NR3C1 GMDS TNFRSF12A PDZRN3 ATG9A IZUMO4 TNRC18 SMIM13 SYNPO HOXD8 INSIG2 MAP3K6 FAM114A1 PCSK6 ARPC2 TMEM41B SNED1
CDC50A SMOC1 TNFRSF11A NR2F2 SLC7A3 FOXC1 DCN SGSM1 MBNL1 MATN4 ZC3H7A TRIB3 FAM13B FUCA2 GOSR2 NRBF2 CAMKK1 FLYWCH2 ATP13A3 FABP4 PTPRF NGF MAN2A2 P4HA3 ATP2B4
APLP1 KLF7 LDLR BAZ2A TNS1 GNAI3 TBC1D2B SSH3 CYB561 HSPA4 CCDC80 DNAJB14 RHBDD1 CCSER1 SDE2 MDFIC PICALM KLRG2 PMEPA1 PAPPA WDR47 CYB5R1 IFI27L2 XBP1 FMOD
DCAF6 ZFP36 SLC7A7 SLC1A4 PDE12 MTMR6 MGST3 FAM8A1 GALNT2 DMPK CACNG7 ZWINT ZEB2 HM13 CTXND1 SCRN1 PARP8 CLBA1 TXNDC16 EXOC5 MRC2 DBNDD2 CCN5 MAPKAPK3 WWP2
DYSF PPP1R15B SRPK2 FBXO40 FBXL3 SLC2A13 RALGAPA1 CARMIL1 VPS13D ITGA4 PTRH1 SLC30A7 LBH CSRNP1 GNG2 ACOX1 FSTL3 NID2 BACE1 R3HDM4 FAM219A KLHL7 SNRK NRIP3 MCL1
CREB3L1 SERINC3 PKIA LAMP1 RAB3IP SLIT2 BCL2L2 CDKN1C PTPN11 SERPING1 COL16A1 NIPAL1 EAF1 B4GALT5 EFEMP1 UQCC2 SLMAP SUSD5 CASQ2 PPP1R14A COL3A1 KDM5B ENO3 EPS15 ASS1
MARK4 RNF128 LRIG3 WWTR1 NPC2 POSTN ATP2A3 KCTD9 BEX3 SAMD8 STIM1 PTTG1IP RNF141 HOXC6 TSPAN2 NKX3-2 CERS4 NDEL1 NUTF2 SLC2A10 NBEAL1 ECE1 IGFBP6 FIBIN ALCAM
EEA1 DACT3 TSC22D2 ACOT11 AOX1 GIPC2 DUSP6 GOPC BID RFTN1 KLHL30 TTC39B SLC26A1 CALU PIK3C2A ATF5 KIF1C ACSL4 LAYN GATA2 FPGT ARHGEF7 BLTP3B SLC35D1 CAST
LDLRAD4 RXRA MXD4 TLR5 COXFA4L2 SLC6A6 SIDT2 LRRC58 DNAJB4 MARCHF8 MMP14 SYAP1 VAMP2 DECR2 GALNT16 TMEM119 POLR3D SULF1 NDFIP1

Study: GSE89018
Link: https://rummageo.com/term-search?q=GSE89018
